Organism: Homo sapiens
Source: Harmonizome dataset CM4AI KOLF21J CRISPRi Gene Perturbation Atlas
Set type: gene perturbation
Association: gene-gene perturbation associations by differential expression of gene A following perturbation of gene B
Measurement: gene expression by RNA-seq

Increased expression (213):
RTN4RL1, MEOX1, RNASE9, OR51B2, IL31RA, GAPDHS, ITIH1, OIT3, GSTT2, AMBP, HMX3, TSGA10IP, TNFRSF19, ITGB1BP2, LGALS2, TNFRSF14, AVP, WAS, GRM6, GRAP2, BIN2, CIB3, CLCNKA, GLP2R, XCR1,
PTGS2, NXF3, DNAH8, CDCP2, RP1, GPR179, MS4A12, FXYD2, IL6, OR5A1, IL2RG, S100A3, RNF17, ZNF285, DUSP10, OR10A4, NAPSA, SLC6A1, SLC26A7, PEAR1, UNC13C, CNTNAP4, DPEP2, IZUMO3, CD160,
AKR1C2, BTC, SPINK6, PAX2, CSMD3, TCP11, SOWAHB, IRF5, C1orf141, PTGER1, ABCG5, C4orf17, SERF1A, CA1, IFIT2, FAM107A, RS1, SLC30A4, TBX20, SULT1A2, NTRK2, SCN2B, ITGAX, PLA2G12B, AGAP2,
CIROP, ZC3H12D, SMIM38, FSHR, ASTL, ZNF843, FBXO47, LBHD2, EPOP, PCDHGA3, C22orf42, RSPH10B, PHF24, COX6A2, DMRT1, SIGLEC11, DRC1, SMPD1, SMPD3, NPY2R, PPP1R27, SPATA31G1, KCNA1, OPTC, CIMAP1B,
RAMACL, GREP1, SLC6A20, CTSS, OTOP1, PRH2, SPHKAP, RAG1, RD3, NPHS2, SCGB1A1, FOSB, ANKRD62, PRSS54, IER5L, TARM1, FZD1, STMND1, ABCA12, ARMS2, C1QTNF1, GPBAR1, CLCA4, ITPKA, CD8A,
DCAF12L2, FRK, TUBA4B, SLC6A12, NIPAL4, NEURL3, ASB4, CPSF4L, CXCR6, CLRN2, OR9A2, BTNL9, MAMDC4, DOK7, GATA6, FNDC1, ACOX2, A3GALT2, SLC51B, REC114, PMS1, PTTG1, C2CD3, RHOD, NF1,
DPYS, BAMBI, TMEM240, GYPE, RHCE, SNX5, RIPK4, LRATD1, KBTBD6, IGFBP2, MEIS2, PPIA, ZBTB49, FAM76B, RBBP8, PAGE4, KLHL10, COL13A1, IL1RAP, TXNDC17, YPEL3, TMC8, PRB2, NWD1, MEP1B,
COXFA4, GSTP1, RSBN1, RHOBTB3, POLDIP3, LAMA4, MESP2, TVP23B, ZNF491, DRAM2, C4orf36, DPYSL2, UQCC3, LDHB, MRAS, NRM, COX7A2, SUPT16H, SAT1, LOC728743, PPP1R18, NDUFA3, GPATCH2L, ETV5, DSTN,
GLA, NRBP1, UPRT, SLC27A1, RPS6KA4, EDEM3, HCFC1R1, TMEM170A, ORAI3, GPX1, TST, EMC2, RASGRP3

Decreased expression (100):
- EBP (EBP cholestenol delta-isomerase)
- AANAT (aralkylamine N-acetyltransferase)
- LDHAL6A (lactate dehydrogenase A like 6A)
- CLEC19A (C-type lectin domain containing 19A)
- MICALL2 (MICAL like 2)
- UBE2L5 (ubiquitin conjugating enzyme E2 L5)
- C16orf54 (chromosome 16 open reading frame 54)
- WNK4 (WNK lysine deficient protein kinase 4)
- HCRTR2 (hypocretin receptor 2)
- PADI1 (peptidyl arginine deiminase 1)
- NELL1 (neural EGFL like 1)
- IGFBP7 (insulin like growth factor binding protein 7)
- RNASE1 (ribonuclease A family member 1, pancreatic)
- ABCA4 (ATP binding cassette subfamily A member 4)
- DIO1 (iodothyronine deiodinase 1)
- GNRH1 (gonadotropin releasing hormone 1)
- ADAT3 (adenosine deaminase tRNA specific 3)
- ZNF98 (zinc finger protein 98)
- TBX22 (T-box transcription factor 22)
- DLK1 (delta like non-canonical Notch ligand 1)
- GNGT2 (G protein subunit gamma transducin 2)
- PIH1D2 (PIH1 domain containing 2)
- SIGLEC10 (sialic acid binding Ig like lectin 10)
- SCNN1D (sodium channel epithelial 1 subunit delta)
- C11orf42 (chromosome 11 open reading frame 42)
- IL19 (interleukin 19)
- MROH7 (maestro heat like repeat family member 7)
- MAGEL2 (MAGE family member L2)
- CALR3 (calreticulin 3)
- SLC11A1 (solute carrier family 11 member 1)
- SLC49A4 (solute carrier family 49 member 4)
- PPM1M (protein phosphatase, Mg2+/Mn2+ dependent 1M)
- TEAD1 (TEA domain transcription factor 1)
- PILRA (paired immunoglobin like type 2 receptor alpha)
- KLRG1 (killer cell lectin like receptor G1)
- ZNF140 (zinc finger protein 140)
- NRIP3 (nuclear receptor interacting protein 3)
- STK32B (serine/threonine kinase 32B)
- PSTPIP2 (proline-serine-threonine phosphatase interacting protein 2)
- TTC23 (tetratricopeptide repeat domain 23)
- CCSER2 (coiled-coil serine rich protein 2)
- UBXN11 (UBX domain protein 11)
- LRRC58 (leucine rich repeat containing 58)
- TADA2B (transcriptional adaptor 2B)
- PIK3R3 (phosphoinositide-3-kinase regulatory subunit 3)
- BCL2L10 (BCL2 like 10)
- ANKFY1 (ankyrin repeat and FYVE domain containing 1)
- CDC50B (cell division cycle 50 P4-ATPase accessory subunit B)
- PEX11A (peroxisomal biogenesis factor 11 alpha)
- CARMIL2 (capping protein regulator and myosin 1 linker 2)
- FBXO45 (F-box protein 45)
- RPUSD3 (RNA pseudouridine synthase D3)
- SLC41A2 (solute carrier family 41 member 2)
- RAB10 (RAB10, member RAS oncogene family)
- CLYBL (citramalyl-CoA lyase)
- NINL (ninein like)
- RIN1 (Ras and Rab interactor 1)
- PYY (peptide YY)
- PARP10 (poly(ADP-ribose) polymerase family member 10)
- SPMIP2 (sperm microtubule inner protein 2)
- ILDR1 (immunoglobulin like domain containing receptor 1)
- B3GNT3 (UDP-GlcNAc:betaGal beta-1,3-N-acetylglucosaminyltransferase 3)
- BMP2 (bone morphogenetic protein 2)
- ZFP30 (ZFP30 zinc finger protein)
- TRPA1 (transient receptor potential cation channel subfamily A member 1)
- DHDH (dihydrodiol dehydrogenase)
- C5orf47 (chromosome 5 open reading frame 47)
- ZNF485 (zinc finger protein 485)
- CLEC4A (C-type lectin domain family 4 member A)
- SUMO4 (small ubiquitin like modifier 4)
- MROH6 (maestro heat like repeat family member 6)
- ZNF692 (zinc finger protein 692)
- SUPT3H (SPT3 homolog, SAGA and STAGA complex component)
- PLAUR (plasminogen activator, urokinase receptor)
- POM121 (POM121 transmembrane nucleoporin)
- UBE2T (ubiquitin conjugating enzyme E2 T)
- SPART (spartin)
- ERO1A (endoplasmic reticulum oxidoreductase 1 alpha)
- PIK3R4 (phosphoinositide-3-kinase regulatory subunit 4)
- RPS6KC1 (ribosomal protein S6 kinase C1)
- VAPB (VAMP associated protein B and C)
- GIT1 (GIT ArfGAP 1)
- TMLHE (trimethyllysine hydroxylase, epsilon)
- ABRAXAS1 (abraxas 1, BRCA1 A complex subunit)
- YJU2B (YJU2 splicing factor homolog B)
- LRRC17 (leucine rich repeat containing 17)
- CC2D2A (coiled-coil and C2 domain containing 2A)
- NCDN (neurochondrin)
- ZNF792 (zinc finger protein 792)
- PTGR3 (prostaglandin reductase 3)
- HOGA1 (4-hydroxy-2-oxoglutarate aldolase 1)
- IL32 (interleukin 32)
- GTF2E2 (general transcription factor IIE subunit 2)
- TIMM44 (translocase of inner mitochondrial membrane 44)
- C5orf63 (chromosome 5 open reading frame 63)
- ARFIP1 (ARF interacting protein 1)
- BOLA1 (bolA family member 1)
- RFC4 (replication factor C subunit 4)
- TXNDC16 (thioredoxin domain containing 16)
- SUPT6H (SPT6 homolog, histone chaperone and transcription elongation factor)

Gene list: JADE2
jade family PHD finger 2 (NCBI Entrez Gene Database, 23338)
